Organism: Rattus norvegicus
Source: Enrichr library DrugMatrix
Set type: genes differentially expressed in rat or human cells and tissues after a compound
Resource: https://ntp.niehs.nih.gov/drugmatrix/

Up-regulated or higher (278):
Abcb11, Abcb6, Abcc2, Abcc6, Abhd14b, Acaa1b, Acads, Acox1, Acsl1, Adh4, Adi1, Akr1d1, Akr7a3, Alad, Aldh6a1, Amacr, Ammecr1l, Anp32a, Anpep, Ap2m1, Apcs, Apoa2, Apoc1, Araf, Arap1,
Arf4, Arf5, Asgr2, Atp5mc2, Atp6ap2, Avpr1a, Azgp1, Bcap31, Bri3, C13h1orf115, C17h6orf62-ps1, C1qbp, C4bpa, Ca3, Calm2, Canx, Cavin3, Cd63, Cdip1, Ceacam1, Cebpa, Cept1, Cert1, Ces1c, Chka,
Cisd1, Clcn1, Clk4, Clu, Cnppd1, Coa5, Col18a1, Copa, Cops4, Cox5a, Cpb2, Cpq, Cpt1a, Crot, Csad, Ctdsp1, Cth, Ctsc, Ctsl, Cul3, Cxcl9, Cyb5a, Cyp1a2, Cyp2a2, Cyp2c11,
Cyp2c22, Cyp2e1, Cyp2f4, Cyp3a18, Cyp3a23-3a1, Cyp4f6, Dapk1, Depp1, Dhrs3, Dhtkd1, Dio1, Dnase1l3, Dpys, Dram2, Dsp, Dstn, Dusp7, Ebp, Echs1, Eci3, Ei24, Eif4e2, Emc3, Enc1, Enpp2,
Ephx1, Ergic1, F5, Fabp7, Fads1, Fads2, Fam3a, Fbxw11, Fkbp1a, Fmo5, Fndc3a, Fth1, G6pc1, Gars1, Gck, Gjb1, Gk, Glmp, Glod5, Glul, Gpat4, Gpm6a, Gsap, Gstm1, Gstp1,
Gstt3, Haao, Hacl1, Hadh, Hand1, Hao2, Havcr1, Hectd1, Hmga2, Hmgcs1, Hoga1, Hp, Hpn, Hrg, Hsd17b2, Il1rap, Insig2, Itih3, Kat2b, Kcna2, Pnp, Klkb1, Kynu, Lamp2, Lamtor1,
Litaf, LOC302085, Lrp1, Lypla2, Maob, Marchf6, Masp1, Mgat4b, Mif, Mtarc1, Mtpn, Myadm, Myh9, Ndel1, Ndufb10, Nedd4, Nedd4l, Nipsnap1, Nipsnap3a, Nit2, Nploc4, Nqo1, Nr0b2, Nsdhl, Nsmaf,
Numb, Osgin1, Pabir1, Pbld1, Pck1, Pdia4, Pdk2, Pecr, Pemt, Pgrmc1, Pkdcc, Plbd2, Plg, Pnpla2, Pon1, Pon2, Popdc2, Ppp1cc, Ppp2r1b, Proc, Psma1, Psmd11, Psmd2, Psmd3, Pttg1ip,
Rab11a, Rad23b, Rbp1, Retsat, RGD1564906, Rhoa, Rhog, Rhot1, Rmnd5a, Rnf10, Rnf19a, Rnf5, Rpl6, Scarb1, Sdc2, Sec31a, Selenoi, Serpina3m, Serpind1, Serping1, Sert1, Sf3b2, Slc10a1, Slc19a2, Slc22a18,
Slc22a7, Slc25a20, Slc25a3, Slc27a2, Slc2a2, Slc31a1, Slc38a3, Slc39a4, Slc66a2, Slc6a13, Slc6a18, Slco1a1, Slco2b1, Smagp, Smpd1, Snx24, Snx3, Spcs3, Sptbn1, Srsf5, Stard7, Stmp1, Stradb, SULT1C1, Sult1e1,
Sypl1, Tacr1, Tbce, Tcp1, Thada, Tmbim6, Tmed10, Tmed2, Tmem176a, Tmt1a, Tob2, Tram1, Trim28, Tspan12, Tubb4b, Ugdh, UGT1A6, Ugt2b15, Upb1, Uso1, Usp5, Vmp1, Wbp2, Xylb, Yipf1,
Ywhag, Zfand6, Zfp36

Down-regulated or lower (322):
Aadac Abhd8 Abi1 Acaa2 Acadvl Acat1 Acly Acox2 Acsl4 Acss2 Acy1 Adh1c Adhfe1 Adora3 Adtrp Auh Ahcy Aif1 Aifm1 Akr1c14 Alb Aldh3a2 Anapc11 Ang Apoa1
Apoa5 Apoe As3mt Asgr1 Asic3 Atp2b1 Atp5f1a Atp5f1c Atp5mc1 Atp5mc3 Atp5mf Atp5po Atp6v0b Baat Babam2 Bcas2 Bckdhb Bkgd Bola1 Btf3 C18h18orf32 C1qa C1qb C1qc C3
C9 Cbs Ccl6 Cd14 Cd302 Cd74 Cdo1 Ces1e CES5 Cfap20 Churc1 Cideb Cmbl Comt Cope Cops9 Cox7a2l Cox7b Cp Cpn1 Creg1 Creld2 Cycs Cyp51 Dalrd3
Dars1 Dcxr Ddc Dgat2 Dlc1 Dnajc15 Uox Dus1l Eef1b2 Eef2 Eif2s1 Eif2s2 Enpp3 Erp29 Esd Etfb Ethe1 Fabp1 Fahd2a Fam162a Fam98a Fasn Fbl Fbp1 Fbxo9
Fcna Fetub Fgb Fh Fkbp11 Fmo3 Ftcd Furin G0s2 Gbe1 Gc Gcgr Gda Ghdc Gls2 Glyatl2 Gnb1 Gne Gnmt Gnpnat1 Grhpr Gspt1 Gsta3 Hadhb Hebp1
Hibadh Hmgn1 Hnrnpk Hsd17b6 HSD3B Hspa5 Hspa8 Hspe1 Ibsp Icam1 Idi1 Isca2 Itih4 Ivd Kank1 Katnbl1 Kdelr2 Khk Lamtor2 Lamtor4 Lcat Ldha Ldhal1 Ldhd Lipc
Lman1 LOC120101643 Ltap1 Lypla1 Macrod1 Manf Map2k5 Mbl1 Mcee Mgmt Mpc1 Mrpl15 Mrpl18 Mrpl21 Mrpl27 Mrpl32 Mrpl41 Mrps35 Mrps5 Mrps7 Msmo1 Mtarc2 Mvk Mxd4 Nap1l4
Ndufa3 Ndufa5 Ndufb11 Ndufb5 Ndufb7 Ndufb8 Ndufv2 Nedd8 Nfe2l2 Nlgn2 Nme2 Nr1h3 Nrep Nsun2 Nt5e Nubp1 Oas1k P4hb Pacc1 Pah Park7 Parp16 Pccb Pdia3 Pex13
Pfdn5 Pfkfb1 Pgap6 Pgk1 Phb2 Pklr Pmvk Ppa1 Ppp1r3c Prdx1 Prdx4 Prodh1 Prodh2 Prph Psma2 Psma4 Psma5 Psma6 Psmb10 Psmb3 Psmb4 Psmb7 Psmb9 Psme2 Pts
Puf60 Pxmp2 Rab5if Raly Ran Rarres2 Rbbp7 Rbis RGD1565157 Rida Rnase4 Rnaset2 Rpl10a Rpl18 Rpl23 Rpl32 Rpl35a Rpl39 Rps10 Rps11 Rps17 Rps19 Rps20 Rps3a Rps5
Rps6 Rps8 Rpsa Rrbp1 Rrp7a Samm50 Sar1b Scp2 Sdf2l1 Sdhb Sdhd Sec11c Sec23b Selenoh Selenop Serp1 Serpina10 Serpina3n Serpini2 Slc25a25 Slc25a30 Snrnp25 Snrpb Snrpel1 Snw1
Sod1 Son Sparc Spp2 Srd5a1 St3gal6 Stac3 Stard10 Stat3 Stt3b Sub1 Suclg1 Sult2a1 Tars1 Tbca Tfam Tfrc Timm10 Timm13 Timm8a1 Tln2 Tmed9 Tmem11 Tmem205 Tmem256
Trap1 Tsc22d1 Tspan31 Ttn Txn1 Txndc15 Tyrobp Ube2l6 Ubqln1 Ugp2 Uqcc2 Uqcrc2 Uqcrh Urah Vamp4 Vdac3 Vegfa Vkorc1 Washc3 Wbp1l Yrdc Zfp36l1

Gene set: Imatinib-150 mg/kg in Water-Rat-Liver-1d
